Bicalutamide_A-427
Homo sapiens, Harmonizome dataset Tahoe Therapeutics Tahoe 100M Perturbation Atlas

Bicalutamide perturbation in A-427 cell line (Tahoe Therapeutics)

Set type: drug perturbation
Association: gene-drug perturbation associations by differential expression of gene following drug perturbation
Measurement: gene expression by RNA-seq

Increased expression (100):
PDE4D SEMA3A YAP1 ASPH TPM3 AREG MMP12 HSPA9 HSP90AB1 HMGA2 JMJD1C DST MTAP RRM2 HIVEP2 IMMP2L EHBP1 EEF1A1 RPS12 VCL MKI67 RPL37A NHSL1 TAS2R14 NEBL
NPM1 RPL3 AGAP1 NLGN1 ERC1 PDGFC INTS6 RAB7A BABAM2 RAB10 MACF1 ANXA1 PITPNC1 VMP1 MCL1 EDARADD RPS6 TPI1 ANKRD12 ATRX GOLGB1 HDGF CENPF EIF4B ANKUB1
BRD2 MSRB3 RIMKLB SPATS2 LRRTM4 SETD5 MAP1LC3B RTN4 ANKS1B TNFRSF10B FNIP1 ERBIN RCOR1 BCHE PCM1 DNAJC5 MTHFD2 KDM4C BNIP3 SNX14 KPNA4 DSPP CUX1 NUMA1 SDK1
KTN1 SMURF2 KDM5A TENM3 RPS23 HSPA8 RABGAP1L MYH9 PRKCE SMC1A NPC1 HDAC9 RPS8 FEZ2 APLP2 RPS29 RPS27 TRA2B PCLO TPM4 AATF EGR1 TBC1D5 TAF15 PPP1R15A

Decreased expression (100):
VIM, SLC2A3, BIRC3, TMSB10, HSPA5, MYL12B, ALDH1A1, EDN1, CCND1, TMEM123, CXADR, BIRC6, ARL6IP1, TAF1D, MGAT4C, RPLP1, RPS24, SLC38A1, HSP90B1, LOC112694756, NAP1L1, CLDN1, CELF2, KLF6, TEAD1,
PCDH7, KDM3A, SF3B2, HNRNPA2B1, ACTG1, NPR2, HSPD1, MATR3, PPP2R2A, LMAN1, HSP90AA1, NIPBL, RAD21, ATP11A, MLLT10, NPEPPS, RLF, ECT2, KPNB1, FXR1, MARCHF6, HMGB1, XPO7, SLC25A36, SERPINB2,
DDX5, H1-0, SEPTIN7, FUS, PHLDA1, PJA2, AP3S1, EIF4A1, ADGRG6, HSPB1, SCD, GCG, NF1, VAPA, KMT2C, CHD1, CAVIN1, DHX36, RPL27A, CNOT2, ARID4B, SEC62, PRKDC, CCNI, TMEM131,
PEG10, HMGB2, NDFIP1, SPAG9, TNRC6A, MED13, GNAS, ARF1, PPP1CC, RAB1A, U2SURP, NUCKS1, YBX3, NME2, EIF1, CUBN, PTMS, HMGA1, TUBB, SYT1, PAXBP1, OSBPL8, COPB2, CALM2, RPL26
